Organism: Rattus norvegicus
Source: Enrichr library DrugMatrix
Set type: genes differentially expressed in rat or human cells and tissues after a compound
Resource: https://ntp.niehs.nih.gov/drugmatrix/

Up-regulated or higher (298):
Itih4, Zfp354a, Akr1d1, Rab5if, Lipc, Khk, Abcb6, Mrpl9, Cxcl12, Gckr, Timm13, Txndc12, Rpsa, Srsf11, Atp5mc1, Nit2, Tfam, Uba2, Acsl4, Ctsf, Ahcy, Gdi2, Sparcl1, Cdh1, Cept1,
Fem1b, Fmo5, Wapl, Uqcrh, RGD1561181, Sdcbp, Use1, Alad, Kdelr2, Atp5mc2, Selenop, Serpina10, Anpep, Pgrmc2, Mbl1, Htra1, C1galt1c1, Serpina3m, Pcca, Aadac, Ggh, Cyp51, Map4k3, Gnpnat1, Atp5f1d,
Ndfip1, Rps19, Trpm7, Hypk, Tat, Hmgcs1, Calm2, Rpl23, Babam2, Bkgd, Rdh16, Dnajc15, Gsta2, Hp, Rpl29, Mrpl41, Glod5, Mrpl15, Mal2, Cyp4f6, Urod, Sdc2, Pgls, Chka, LOC120101643,
Selenow, Gc, Hadhb, Vkorc1, Rnasek, Rps17, Tsc22d3, Slc16a1, Spcs3, Ftcd, Rbbp7, Tacr1, Sult1a1, Pmpca, Tgoln2, Nudt7, Mdh2, Erlin1, Ndufa5, SULT1C1, Nipsnap3a, Auh, Asgr2, Adora3, Serpina3n,
Selenof, Dnpep, Pck1, Tmem223, Lgals8, Rbis, Rfc1, Smim7, Zc3h15-ps3, Ldhal1, Nme2, Cpt1a, Acaa2, HIAT1, Hspe1, Nfe2l2, Rps20, Acadvl, Mfsd2a, Bola1, RGD1565157, Ran, Cltc, Spp2, Churc1,
Nptxr, Ppm1b, Apcs, Cstb, Acadm, Ccl6, Ltap1, Rps3a, Ebpl, Ugdh, Rpl35a, Ebp, Chchd3, Apoa1, Tbce, Inhbe, Ninj1, Pnp, Vegfa, Fmc1, Ephx2, Mpc1, Gmfg, Ndufs6, Uqcrc2,
Fndc3a, G6pc1, Rps15, Chmp5, Rbp1, Macroh2a1, Tspan12, Tmed7, Kgd4, Rps10, Apoo, Snrpb, Cxcl9, C2, Abcc2, G3bp2, Slc2a2, Rpl12, Ece1, Fgf9, Timm8a1, Rpl32, Mrpl53, Cox7b, Ube2b,
Serpina11, Cyp3a18, Eif3h, Mgmt, F10, Pgcka1, Rps7-ps20, Afg3l2, Ndufb5, Bcap31, Pawr, Mtx2, Pop5, Memo1, Fbxw5, Dio1, Washc3, Akr1c14, Apoa2, Mrpl16, Gck, Pdlim1, Sult2a1, Herpud1, RGD1564906,
Arf4, Ppp1cb, Zfand6, Dnaja2, Pon2, Mvd, Cfl1, Zfp260, Slc25a25, Ankrd13c, Commd6, Serpina3c, Tmed2, Rpl10a, Popdc2, Yipf1, Pcbp1, Sds, Lrp11, Apoa5, Msmo1, Cyp2c11, Smad5, Nlgn2, Rnf128,
Timm10, Krcc1, Gtf2h5, Polr2f, Tmem256, Dusp11, Asgr1, C5l1, Pbld1, Atp5po, Rps11, Enc1, Cmbl, Rnaset2, Akr7a3, Pdia5, C4bpb, Cdc50a, Txn1, Aldh3a2, Bola3, Cbfb, Psme1, Maob, Scarb1,
Bri3, Gclm, Pdcd6ip, Prdx4, Id2, Atp5mf, Ubl3, Sc5d, Rps8, Usp3, Nme1, Rps6, Clk4, Cdv3l1, Top1, Hdip1, Rack1, Cldn3, Emc3, Sorbs1, Psma5, Grpel1, Rps5, Vdac3, Diaph1,
Il1rap, Luc7l2, Os9, Ugt2b15, Cox5a, Cyp3a23-3a1, Slc10a1, Tsku, Dnase1l3, Rpl10, Sparc, Cd14, Pgrmc1, Camk1, Nr1h4, Hnrnpm, Prodh2, Rpl39, Dram2, Hmga2, Hao2, Dnaaf9, Hadh

Down-regulated or lower (302):
Creld2 Hsd17b6 Ivd Abhd8 S100b Pmvk Dcxr Coa5 Rarres2 Trir Lcat Alb Ceacam9 Insig2 Napa Echs1 Uox Nt5e Osgin1 Kank1 Fth1 Pabir1 Cd302 Dpys Itih3
Fads1 Psmd4 Cbr4 Kynu Osbpl9 Sumo3 Tsc22d1 Ndufs7 Hspb3 Nme3 Shmt2 Dusp3 Cyp7a1 Bach1 Mrps5 Atp6v1h Fgb Swi5 Sert1 Etfb Mrps24 Sod1 Aox1 Manf Ppp1r3c
Pex13 RGD1309362 Msrb1 Cideb Psmg1 Dnajc3 Srd5a1 Mtarc2 Cyp2e1 Slc22a1 Baat Dgcr6 Abtb2 Psmc1 C13h1orf115 Cd74 Cisd1 Fabp1 Acox2 Asic3 Optn Hrg Slco2b1 Trappc1 Acat1
Ssx2ip Pxmp2 Bckdhb Srrm2 Psmc4 Serf2 Eif2s2 Ubl4a Stat2 Dpyd Hibadh Serping1 Ldhd Ugp2 Ctdsp1 Prodh1 Serpini2 Pigr Bcas2 Cp Npm1 Peli1 Tnfsf12 Hspb8 Abcb11
Avpr1a Stt3b Mtch2 Trappc6a Nrep Psmb7 Cbs Plpp3 Ces1c Cops9 Smim14 Enpp2 C3 Stradb Kcna2 Pfkfb1 Taldo1 Fmo1 Pgap6 G0s2 Atp6v1c1 Tmem176a Mrps16 Thada Msl2
Creg1 Psma6 Isca2 Nit1 Cxxc5 Gstt3 Ubqln1 Gpha2 Adipor2 Cyp2a2 Hmgn1 Ttc13 Micos10 Dusp2 Fasn Papss2 Atp5mc3 Sdf2l1 Dhrs1 Stap2 Gstm1 Gsta3 Plau Otc Gamt Ca3
Psma4 Psmd11 Rad23b P4hb Vamp4 Tram1 Ang Serpind1 Gnmt Prph Cyp1a2 Rnls Cpb2 Mpp1 Mtarc1 Apoc1 Arg1 LOC685548 Adtrp Glul Mterf4 Ddx6 Map2k5 Cyp2c22 Gadd45a
Slc22a18 CES5 Gbe1 Tmem50a Pttg1ip Nr3c1 Apoe Vps29 Proc Ddc Upb1 Eef2 Retsat RGD1565889 C9 Snw1 Nupr1 Tmem205 Snx3 Acaa1b Tln2 Secisbp2l Wfdc2 Dhrs3 Cdc42
Rcl1 Crot Abi1 Slpi Sult1e1 Mrpl45 Vps51 Rmnd5a Clu Zfp36l1 Anp32a Psmb3 Copz1 Slc66a2 Bzw1 Acsl1 F5 Adra2b Tbca Pacc1 Tprg1l Rrp7a Mgat3 Phlda3 Polr2i
Cyp2c6 Csad Ccdc47 Stac3 Ppa1 Serp1 Mrfap1 Nsun2 Katnbl1 Gjb1 Slc7a12 Ube2z Acadl Urah Pecr Xylb Inmt Clpx Ephx1 Orm1 Pdia3 Lman1 Fabp7 Fbp1 Eef1b2
Acads Ghdc Kptn Mrps35 C1qb Pon1 Hspa5 Ndufb10 Macrod1 Net1 Dgat2 Dpagt1 Wbp2 Psme4 Jade1 Trnt1 Pah Ak3 Hspa8 Pklr Prdx1 Ehhadh Foxa2 Mat1a Banf1
Lamp2 Tst Sdhb Acly Gda Rnase4 Ibsp C18h18orf32 Psph Nop53 Xpo7 Stard10 Tubb4b Plg Cavin3 Pdia4 Rnf10 Fh Tpt1 Wbp1l Mgst1 Adh1c Tardbp Rpl18 Sar1b
Slc25a30

Set: Hydrazine-45 mg/kg in Water-Rat-Liver-1d
